Set: BRD-K78447767
Species: Homo sapiens
Database: Harmonizome dataset LINCS L1000 CMAP Chemical Perturbation Consensus Signatures
Set type: small molecule perturbation
Association: gene-small molecule associations by differential expression of gene following small molecule perturbation
Measurement: gene expression by L1000 assay

Increased expression (4):
- CASP10 (caspase 10)
- MRPS2 (mitochondrial ribosomal protein S2)
- SNAP25 (synaptosome associated protein 25)
- IARS2 (isoleucyl-tRNA synthetase 2, mitochondrial)

Decreased expression (5):
E2F2, PAK1, TOR1A, RXYLT1, MAMLD1
